Gene list: CRCGN015_HEPG2_48H:L13
Species: Homo sapiens
Database: Harmonizome dataset Carcinogenome Chemical Perturbation Carcinogenicity Signatures
Description: etodolac 99.8 um perturbation at 48 h in HEPG2 (Carcinogenome)
Set type: small molecule perturbation
Association: gene-small molecule perturbation associations by differential expression of gene following small molecule perturbation
Measurement: gene expression by L1000 assay

Increased expression (15):
MAP7, SLC75A1, LAGE3, DCUN1D4, EXOSC4, NSMF, QDPR, TAFAZZIN, NDUFB5, ECHDC1, SLC16A6, MTUS1, ABCA2, ATP8B1, CDK18

Decreased expression (25):
DHRS7, NUP85, SAP30BP, JPT1, KCTD2, HEATR1, MRPL58, MT1X, MRPS7, CASKIN2, SUMO4, NAT9, GGA3, TM9SF3, GRB2, TTI1, RNF111, LRRC42, CDR2L, MAPKAPK5, RPAP1, PTN, ATP5PD, SLC16A5, GREB1L
